CRCGN014_HEPG2_3H:P08
Homo sapiens, Harmonizome dataset Carcinogenome Chemical Perturbation Carcinogenicity Signatures

nickel (ii) sulfate hexahydrate 19.8 um perturbation at 3 h in HEPG2 (Carcinogenome)

Set type: small molecule perturbation
Association: gene-small molecule perturbation associations by differential expression of gene following small molecule perturbation
Measurement: gene expression by L1000 assay

Increased expression (99):
- ABCC5 (ATP binding cassette subfamily C member 5)
- PPARG (peroxisome proliferator activated receptor gamma)
- NUDT9 (nudix hydrolase 9)
- ADRB2 (adrenoceptor beta 2)
- STK10 (serine/threonine kinase 10)
- P4HTM (prolyl 4-hydroxylase, transmembrane)
- ANO1 (anoctamin 1)
- TIAM1 (TIAM Rac1 associated GEF 1)
- MYLK (myosin light chain kinase)
- CYCS (cytochrome c, somatic)
- LYN (LYN proto-oncogene, Src family tyrosine kinase)
- IKZF1 (IKAROS family zinc finger 1)
- HOXA10 (homeobox A10)
- SFTPB (surfactant protein B)
- CIAO3 (cytosolic iron-sulfur assembly component 3)
- SKIC8 (SKI8 subunit of superkiller complex)
- KIF14 (kinesin family member 14)
- NPFF (neuropeptide FF-amide peptide precursor)
- ADNP (activity dependent neuroprotector homeobox)
- GPATCH8 (G-patch domain containing 8)
- SLC35H1 (solute carrier family 35 member H1)
- MEN1 (menin 1)
- CEBPZ (CCAAT enhancer binding protein zeta)
- GABRA6 (gamma-aminobutyric acid type A receptor subunit alpha6)
- DYNLT3 (dynein light chain Tctex-type 3)
- GSTM5 (glutathione S-transferase mu 5)
- SLC8B1 (solute carrier family 8 member B1)
- TIMM17B (translocase of inner mitochondrial membrane 17B)
- GSTZ1 (glutathione S-transferase zeta 1)
- KLHL3 (kelch like family member 3)
- LGALS14 (galectin 14)
- SCUBE2 (signal peptide, CUB domain and EGF like domain containing 2)
- YJU2 (YJU2 splicing factor homolog)
- DNM1 (dynamin 1)
- CCDC177 (coiled-coil domain containing 177)
- EPM2AIP1 (EPM2A interacting protein 1)
- INPP5J (inositol polyphosphate-5-phosphatase J)
- BTK (Bruton tyrosine kinase)
- TRIM66 (tripartite motif containing 66)
- ZP2 (zona pellucida glycoprotein 2)
- REV3L (REV3 like, DNA directed polymerase zeta catalytic subunit)
- GPR132 (G protein-coupled receptor 132)
- S100G (S100 calcium binding protein G)
- FSCN2 (fascin actin-bundling protein 2, retinal)
- CALB1 (calbindin 1)
- ISOC1 (isochorismatase domain containing 1)
- ZKSCAN7 (zinc finger with KRAB and SCAN domains 7)
- ZNF556 (zinc finger protein 556)
- EGF (epidermal growth factor)
- PAXIP1 (PAX interacting protein 1)
- ENTREP1 (endosomal transmembrane epsin interactor 1)
- EPCAM (epithelial cell adhesion molecule)
- CSTF1 (cleavage stimulation factor subunit 1)
- SPOCK1 (SPARC (osteonectin), cwcv and kazal like domains proteoglycan 1)
- TLR7 (toll like receptor 7)
- PFKFB1 (6-phosphofructo-2-kinase/fructose-2,6-biphosphatase 1)
- VASH2 (vasohibin 2)
- CACNA2D3 (calcium voltage-gated channel auxiliary subunit alpha2delta 3)
- ZFP91 (ZFP91 zinc finger protein, atypical E3 ubiquitin ligase)
- KIT (KIT proto-oncogene, receptor tyrosine kinase)
- CD180 (CD180 molecule)
- IL13 (interleukin 13)
- ADPRH (ADP-ribosylarginine hydrolase)
- PPARGC1A (PPARG coactivator 1 alpha)
- LOXL1 (lysyl oxidase like 1)
- ADORA3 (adenosine A3 receptor)
- VENTX (VENT homeobox)
- TCIM (transcriptional and immune response regulator)
- SEMA7A (semaphorin 7A (JohnMiltonHagen blood group))
- ADAMTSL4 (ADAMTS like 4)
- KLHL9 (kelch like family member 9)
- LCAT (lecithin-cholesterol acyltransferase)
- TAS2R16 (taste 2 receptor member 16)
- MCPH1 (microcephalin 1)
- LHX2 (LIM homeobox 2)
- CNTN6 (contactin 6)
- NEUROG3 (neurogenin 3)
- ERMP1 (endoplasmic reticulum metallopeptidase 1)
- IKBKE (inhibitor of nuclear factor kappa B kinase subunit epsilon)
- PCDHGA9 (protocadherin gamma subfamily A, 9)
- BCO1 (beta-carotene oxygenase 1)
- SYNGR3 (synaptogyrin 3)
- RASL11B (RAS like family 11 member B)
- DDHD2 (DDHD domain containing 2)
- ST3GAL2 (ST3 beta-galactoside alpha-2,3-sialyltransferase 2)
- GNG13 (G protein subunit gamma 13)
- TMEM94 (transmembrane protein 94)
- DFFB (DNA fragmentation factor subunit beta)
- PIK3R3 (phosphoinositide-3-kinase regulatory subunit 3)
- FAT2 (FAT atypical cadherin 2)
- DLX5 (distal-less homeobox 5)
- KIF24 (kinesin family member 24)
- SERPINB9 (serpin family B member 9)
- TFCP2L1 (transcription factor CP2 like 1)
- PTPRD (protein tyrosine phosphatase receptor type D)
- BCL2L10 (BCL2 like 10)
- TCN2 (transcobalamin 2)
- NANOS3 (nanos C2HC-type zinc finger 3)
- CABP5 (calcium binding protein 5)

Decreased expression (42):
- SLC7A5 (solute carrier family 7 member 5)
- CDC20 (cell division cycle 20)
- CCNB2 (cyclin B2)
- PCNA (proliferating cell nuclear antigen)
- MAPK13 (mitogen-activated protein kinase 13)
- CASP7 (caspase 7)
- ACLY (ATP citrate lyase)
- MEA1 (male-enhanced antigen 1)
- MTA1 (metastasis associated 1)
- ATP6V1D (ATPase H+ transporting V1 subunit D)
- HMGCS1 (3-hydroxy-3-methylglutaryl-CoA synthase 1)
- PSRC1 (proline and serine rich coiled-coil 1)
- MAP4K4 (mitogen-activated protein kinase kinase kinase kinase 4)
- RAP2A (RAP2A, member of RAS oncogene family)
- CHI3L1 (chitinase 3 like 1)
- PGAM4 (phosphoglycerate mutase family member 4)
- LGMN (legumain)
- DYNC2H1 (dynein cytoplasmic 2 heavy chain 1)
- SERPINB2 (serpin family B member 2)
- WASHC4 (WASH complex subunit 4)
- CSK (C-terminal Src kinase)
- ACOT9 (acyl-CoA thioesterase 9)
- ARID5B (AT-rich interaction domain 5B)
- TPM4 (tropomyosin 4)
- ATP6V1E1 (ATPase H+ transporting V1 subunit E1)
- TEAD3 (TEA domain transcription factor 3)
- DHRS7 (dehydrogenase/reductase 7)
- RPS6KA2 (ribosomal protein S6 kinase A2)
- CMAS (cytidine monophosphate N-acetylneuraminic acid synthetase)
- AMOTL2 (angiomotin like 2)
- APH1A (aph-1A gamma-secretase subunit)
- RND3 (Rho family GTPase 3)
- TARBP1 (tRNA guanosine 2 -O-methyltransferase TARBP1)
- FAM8A1 (family with sequence similarity 8 member A1)
- FXR2 (FMR1 autosomal homolog 2)
- DHX16 (DEAH-box helicase 16)
- STAP2 (signal transducing adaptor family member 2)
- SNX6 (sorting nexin 6)
- AGAP1 (ArfGAP with GTPase domain, ankyrin repeat and PH domain 1)
- MRPL37 (mitochondrial ribosomal protein L37)
- SLC39A1 (solute carrier family 39 member 1)
- TCFL5 (transcription factor like 5)
